Organism: Mus musculus
Source: Enrichr library Gene Perturbations from GEO
Set type: genes differentially expressed after knockdown, knockout, mutation or overexpression of the named gene
Resource: http://www.ncbi.nlm.nih.gov/geo/

Up-regulated or higher (247):
Man2a1, Creb3l3, Ugt2b5, Cyp7b1, Cd164, Tab2, LOC100048884, Tob1, Rdh7, Rarres1, Tdo2, Clu, Marchf6, Bnip3, Iigp1, Hmgcs2, Ier2, N4bp2l1, Cebpb, Eif4a2, Cpn2, Bhlhe40, Amacr, LOC100505173, Igfbp4,
Rcl1, Fgg, Igfbp1, Eci2, Nudt7, Hsdl2, Selenbp1, Tmbim6, Abcb11, Abcb4, Cyp4a14, A130040M12Rik, Haao, Bhmt, Ftcd, Slc38a4, H6pd, Fn1, Hrg, C6, Mug3-ps, Gc, Got1, Syvn1, Fgb,
Itih3, H2-T23, Apof, Gm13363, Abcg5, Saa4, Cyp2f2, Dio1, Slc25a22, Higd1c, Egfr, Pgrmc1, Scp2, Plin2, Eif5, Cps1, Sgk2, Hc, Rab5a, Gstp1, F9, Ahsg, Atp6v0c, Nr0b2, Dnajb9,
Cyp2e1, Alb, Elovl3, C8a, Serpinf2, Mbl2, Zfand6, Fh1, Eva1a, F2, Trp53inp2, Xbp1, Mup10, Hao1, Osgin1, Slc22a7, Itih2, Mup7, Mir22hg, Cela1, Slc27a2, Hnf4a, Aass, 1810055G02Rik, Lpin1,
Mmd, Dusp1, Mbl1, Mt1, Mt2, Apon, Igfbp2, Vmp1, Ptgr3, Sdc4, Rida, Phlda1, Tat, Fga, Hipk3, Cdc50b, Cyp3a25, Cyp2c54, Sult2a8, Rheb, Agt, Plg, Manf, Snx3, Otc,
Scara5, Cpeb4, Srd5a1, Igf1, Rps6-ps4, Serp1, Cyp4a12a, Serpinc1, Canx, AI195470, Steap4, Ddx3x, Calr, Cyp2c37, Cyp2c70, Fabp1, Bkgd, Slc38a3, Ubb-ps, Cyp4a10, Apoh, Ugt2b36, Foxa3, Creld2, Trf,
Tmem205, Oaz1, Abca8a, Retreg1, Apoa1, Epas1, Srsf5, Erdr1x, Klkb1, Id2, Id3, Fetub, Ssr3, Ang, Hsd17b6, Hp, Cyp2a12, Ndufa1, Dap, Nlrp12, Gabarapl1, Pzp2, Cyb5a, Rnase4, Nherf1,
Slc25a47, Cyp2d9, Cyp2c50, Pck1, Egr1, Herpud1, Klf9, Vtn, Paics, Lamp1, Cebpa, Gpld1, Gpx1, Vapa, Elovl2, Slco1a1, Comt, 3930401B19Rik, Serpina1c, Bcl6, Ndrg2, Mtarc1, Slc7a2, Id1, Etfbkmt,
Hspa5, Cyp3a11, Cyp2d26, Rpl22l1, Slc38a2, Srsf6, Apoa5, Mlxipl, Proc, Lamp2, Hsd11b1, C8b, Selenop, H2bc4, Keg1, Hamp, Nrn1, Lrg1, Lifr, Rbpms2, Inhca, Adtrp, Pik3cd, Ces3b, Gm4076,
Cmtm6, Rapgef2, Cyp2c68, Pcbp1, C9, Angptl8, Hsd3b5, Serpina1b, Gm3579, Cyp4v3, Aox3, Ces2a, Serpina10, Serpina3k, Ugt2b1, Serpina1a, G0s2, Cp, Kpna2, Crp, Sds, Insig2

Down-regulated or lower (352):
Aadac, Abcd3, Abhd14b, Acaa1b, Acaa2, Acat1, Acat3, Acly, Acot13, Acsl5, Acss2, Actb, Actg1, Adh1, Adh4, Adh5, Agpat2, Ahcy, Akr1a1, Akr1c12, Akr1c14, Akr1c19, Akr1c20, Akr1c6, Alad,
Alas1, Aldh1a1, Aldh1a7, Aldh1l1, Aldh6a1, Aldh8a1, Aldob, Ambp, Angptl3, Aox1, Apcs, Apoa2, Apoe, Apol7a, Aqp8, Atp5f1b, Atp5f1d, Atp5f1e, Atp5mk, Atp5pd, Atp5pf, Atp5po, AW112010, BC089597, BC094435,
Bhmt2, Blvrb, C3, C4b, Ca3, Cbr1, Ccs, Cd1d1, Cd302, Cd5l, Cdo1, Ces1c, Ces1d, Ces1f, Ces2e, Cfh, Cfhr1, Chchd2, Chpt1, Clec2d, Cmbl, Coq8a, Cox4i1, Cox6b1, Cox6c,
Cox7a2, Csad, Csf1r, Cst3, Cth, Ctsh, Cyb5b, Cyb5r3, Cyc1, Cyp1a2, Cyp2a5, Cyp2c29, Cyp7a1, Cyp8b1, Dbi, Dcn, Dcxr, Ddt, Depp1, Dhcr7, Dnase2a, Ebp, Ech1, Echdc1, Eci1,
Eef1a1, Ehhadh, Eif1, Elob, Elovl5, Eno1b, Ephx1, Ephx2, Erg28, Ero1a, Esd, Fabp5, Fasn, Fau, Fbp1, Fcna, Fdft1, Fdps, Fdx1, Fth1, Ftl1, Gcdh, Glrx5, Gm10268, Gm10269,
Gm10335, Gm10709, Gm12191, Gm12508, GM20253, Gm2710, Gm3150, GM3601, Gm5805, Gm6402, Gnmt, Gpam, Gpx4, Grpel1, Gsta1, Gsta3, Gsta4, Gstm1, Gstt1, Gstz1, H1f2, H2-L, H3f5, Hadh, Hal,
Hamp2, Hba-a1, Hbb-b1, Hebp1, Hgfac, Hhex, Hint1, Hmgcs1, Hpd, Hsd17b12, Hsd3b7, Hspa1b, Hspa8, Idh1, Idi1, Inmt, Insig1, Itih4, Khk, Kng1, Krt18, Lactb2, Leap2, Lect2, Lgals1,
Lipa, LOC100044627, LOC100048552, LOC100503055, LOC100504949, LOC630855, Lyz1, Lyz2, Mgst1, Mpc1, Mrpl12, Msmo1, Mthfd1, Mup3, Naca, Ndufa2, Ndufa5, Ndufa6, Ndufb10, Ndufb5, Ndufb6, Ndufb9, Ndufc1, Ndufs5, Ndufs8,
Ndufv1, Ndufv3, Neat1, Nipsnap1, Nme2, Orm1, Park7, Pbld2, Pcyt2, Pebp1, Phyh, Pls3, Pltp, Pmvk, Ppa1, Ppia, Ppp1ca, Prodh, Psen2, Psmd14, Psme1, Ptma, Pxdc1, Qdpr, Rack1,
Rarres2, Rdh11, Rdx, Reep6, Retsat, Rgn, Rnf125, Rpl10, Rpl11, Rpl13, Rpl13a, Rpl14, Rpl14-ps1, Rpl15, Rpl17, Rpl17-ps10, Rpl18, Rpl18a, Rpl19, Rpl21, Rpl22, Rpl23, Rpl23a, Rpl24, Rpl26,
Rpl27, Rpl27a, Rpl28, Rpl3, Rpl31-ps12, Rpl32, Rpl34, Rpl35, Rpl35a, Rpl36, Rpl36a, Rpl37a, Rpl37rt, Rpl38, Rpl39-ps1, Rpl4, Rpl41, Rpl5, Rpl6, Rpl7, Rpl9, Rplp0, Rplp1, Rplp2, Rps10,
Rps11, Rps12, Rps12-ps24, Rps13, Rps14, Rps15, Rps16-ps2, Rps17, Rps18, Rps18-ps6, Rps19, Rps2, Rps20, Rps21, Rps23, Rps24, Rps25, Rps26, Rps27l, Rps27rt, Rps29, Rps3, Rps3a1, Rps4x, Rps5,
Rps7, Rps8, Rps9, Rpsa, S100a10, Sar1b, Sc5d, Scd1, Sdhb, Sec14l2, Sec61g, Serping1, Shmt1, Slc10a1, Slc16a7, Slc25a5, Slc27a5, Slc2a2, Slc47a1, Snrpe, Acat2, Sod1, Sqle, Srebf1, Suclg1,
Sucnr1, Me1, Tfpi2, Thrsp, Tkt, Tlcd2, Tm7sf2, Tmem14c, Tmsb4x, Tpi1, Tsc22d1, Tsc22d3, Ttc36, Ttpa, Ttr, Ubc, Uba52, Ubxn4, Ugt1a10, Uqcr11, Uqcrc1, Uqcrc2, Uqcrfs1, Urah, Vsig4,
Wfdc17, Wfdc21

Set: Hmgn1 KO mouse GSE44356 sample 432
Study: GSE44356
